Organism: Homo sapiens
Source: Harmonizome dataset CM4AI KOLF21J CRISPRi Gene Perturbation Atlas
Set type: gene perturbation
Association: gene-gene perturbation associations by differential expression of gene A following perturbation of gene B
Measurement: gene expression by RNA-seq

Increased expression (222):
CHRFAM7A, DAPL1, LAIR1, KISS1, MYL3, CLEC19A, TLR3, PTGDR, SIX6, EDAR, CTAGE1, IFIT2, ENTHD1, OR6F1, EMCN, MPL, EBI3, HAO2, VXN, GPAT2, DNAI7, MC5R, B3GNT8, AKR1C2, PCDHB1,
LGALS2, CABP4, OR52A5, TXNDC8, FAM187B, SELPLG, GPR55, SFTPB, OR2AT4, AADACL3, SPAM1, OR5AN1, MPO, PKP1, ZNF467, GUCY2F, NOTUM, GMFG, LRRC63, UBE2U, GPR22, SULT1A3, FAM90A1, PAX3, PAX2,
KCNJ8, MTTP, ADTRP, MYBPC1, PNMA5, HCRTR2, USP50, CCDC116, C1orf232, SYNGAP1, PLCZ1, SLC2A7, IFIT1B, PAPOLB, ZNF441, SPATA22, IMPG2, OSTN, CLDN14, ROPN1B, TMEM269, H2AC1, GARIN6, ELOA2, PCARE,
LBHD2, ALPG, H2BC1, PTH1R, PRDM7, TINAG, MAGEB3, CFAP99, PTPRC, PCDHA3, OR2A2, HBA2, WEE2, COL19A1, NTRK1, AXDND1, C3orf80, SAMD15, CCR9, CCR8, SLC12A3, MYOT, SH3TC2, IL6, DMBX1,
SLPI, SIX2, CALHM1, SPEF1, PCDHGB2, SIGLEC14, LYZ, ZIM2, TIGIT, CTSS, PSG3, MAMDC4, DMTN, TMPPE, FLRT3, CD177, TMIGD3, STMND1, ACKR2, FNDC8, KCNK9, HTR1E, ADAM9, SCT, GOLGA6D,
GOLGA6A, KLHL41, CLEC4D, DRD5, GLOD5, CLRN1, OR9A4, SERPINA6, SERPINB12, RGCC, PRPH, HSD17B13, NUTM2B, AMER2, CYP2D6, TAS2R42, LAMB3, TAS2R46, AHSG, LPO, MRGPRX3, PITX2, ABRA, NFE2, CD22,
MEIG1, RNASE6, CHST5, KIAA1755, RTP3, CRTAM, ADAM29, ADRA1B, SERPINB8, FGF18, CASQ1, GCM2, LRRN4, CLEC18B, DRC1, ZNF835, RTN4RL1, LRRC38, CCDC166, FCER1G, HTR4, CCNO, TMPRSS12, ITPKA, RAMACL,
RBM44, KIRREL2, TPGS2, IQUB, MVK, DNAAF19, FAH, SEMA3D, CD55, FUOM, ZNF549, PHLPP2, CORO1A, NOP56, MSL2, H2AC16, JOSD1, SRSF12, OAZ1, NPY, RAD9B, KLK7, TEX19, NMUR1, CYP7B1,
DPP7, PLCXD2, POLDIP2, ZRANB1, EFNA1, SZRD1, IFT140, YOD1, ENTREP2, GALNT11, B4GAT1-DT, SPATA18, MYO5A, ST13, SAP18, ANPEP, STRIP1, PPT1, CDC42SE2, XNDC1N, IQCK, ZHX2

Decreased expression (131):
LIME1 COL6A6 EFHB SEMG1 ADGRD2 CSDC2 CCDC38 PARVG DES P2RX7 SIM2 DIO1 NXPE1 IL36G ROGDI ABCC9 INHBC GPRASP1 HGF LY6G5C THEM6 NINJ2 LCN15 ATXN7L2 GATA4
ABCA9 H3C1 MOG STING1 GRIN3A SSC5D CCDC177 TEKT5 RRH CLEC4G SMPD1 REP15 TMEM190 OAZ3 F2RL2 PKD2L1 GPX2 PAX5 TREH ADCY10 BAIAP2L2 HPS6 ST6GALNAC6 ZHX1 FZD6
ZNG1A FBLL1 SVBP FPGT TMEM143 RRP15 MT1X KIF3C FAAP100 GHRL ZNF789 SIX1 SCN3B AKNA ANGPTL4 ZNF396 CARF FBXO43 PLK3 FARP2 TMEM229B LGALS7B ARSL NUDT5 NEURL4
WFS1 LAMC1 ASPSCR1 SART3 PSMC5 JHY SPATA6 ASB2 ACP5 FAM20C RSAD1 SLC35F5 TEDC2 ZNF532 PRDM11 FBP1 KIF1C-AS1 SOX8 NAXE PRMT5 CDC7 ALX1 ZSCAN29 PFKFB1 TOE1
ZFP62 NAA15 SNX24 RBM34 CYB561D1 IPO4 FBLN1 KCNK12 MKI67 SLC37A3 PPP1R12A DRAXIN TUBA4A RAB32 CRLF2 HDAC3 IL1RAPL1 SPRING1 EIF2AK2 CRIP2 PAAF1 ZNF169 EMC9 RUSF1 SDHAF2
DNAJC9 FMNL2 C1orf122 STOX2 L3HYPDH HSBP1

Set: CREG1
cellular repressor of E1A-stimulated genes 1. The adenovirus E1A protein both activates and represses gene expression to promote cellular proliferation and inhibit differentiation. The protein encoded by this gene antagonizes transcriptional activation and cellular transformation by E1A. This protein shares limited sequence similarity with E1A and binds both the general transcription factor TBP and the tumor suppressor pRb in vitro. This gene may contribute to the transcriptional control of cell growth and differentiation. [provided by RefSeq, Jul 2008] (NCBI Entrez Gene Database, 8804)
